Organism: Homo sapiens
Source: Harmonizome dataset LINCS L1000 CMAP CRISPR Knockout Consensus Signatures
Set type: gene perturbation
Association: gene-gene associations by differential expression of gene A following perturbation of gene B
Measurement: gene expression by L1000 assay

Increased expression (250):
XIC, HSPA1A, HSPB1, IFI27, SPINK1, HMOX1, TFPI2, ISG15, DKK1, NEAT1, GNAS, PEG10, NT5E, PLK2, TIMM22, SNAI2, GPRC5A, LAMB1, AREG, ASS1, CTSD, CLTB, TM4SF1, IFI6, HTRA1,
SGCE, IFIT1, GADD45A, CDKN1A, PRSS3, MX1, PARP12, BAMBI, PTK2B, IFIT3, PLAAT3, FTH1, AKR1B1, AMIGO2, STK26, SQSTM1, MGLL, GNG11, MIR22HG, GULP1, NUDT9, SLC20A1, UPP1, ANPEP, CXCL8,
TIPARP, PHLDA1, SPON2, PHLDA2, AOC1, DNAJC2, TAP1, VCL, MITF, SGK1, CYP1B1, CRYAB, RRAGD, GCNT3, RSAD2, NOTCH1, DUSP5, COL6A3, ADIRF, RGS2, DPP4, KDM6A, PUDP, STS, HSPH1,
GARS1, ATP2B1, LRRFIP1, BIRC3, PPP1R3C, MVP, SH3BGRL3, ECM1, S100A10, SMAD3, SMC1A, MAP4K4, CALB1, CHAC1, AKAP9, SIK1, XPO7, GAREM1, IFI44, ELK3, PLIN2, ASAP2, SMURF2, LAMC1, IER5,
HSD17B2, REG1A, SDCBP, FIS1, IFI44L, LGALS4, LMNA, ANXA4, SERPINE1, THBS1, GBP2, SLC35F2, WASL, PDGFRL, OAS1, IFIT2, RND3, SWAP70, IGFBP6, NID2, LGALS3, POSTN, GPNMB, HSPA6, DUSP7,
DGKA, PELI1, AMOTL2, PSMA7, PLAU, FKBP11, RPS27L, AFF1, CCND3, MFAP5, TSPAN8, USP9X, ATF3, SMAD7, TNFRSF10B, TPM1, SEMA5A, TRAPPC6A, MXRA5, S100A11, INHBA, PABPC4, TSPO, MAFG, BMP2,
LAT2, ARPC1B, ADGRG6, RABAC1, GPX2, INPP4B, SSBP2, FAT1, MFAP3L, SCGB2A2, GAS6, TPP2, ELF1, IL6R, TFF1, RALA, RFTN1, RAB9A, PLXNB2, ZNF91, BCL3, DDX3X, CEBPB, SLC35D1, DNAJB2,
ADAM8, ZNF706, DCN, NPC1, STAT1, GNA11, SCGB2A1, RHBDF1, SCGB1D2, PITX3, PSME4, PERP, CAB39, PSCA, KLF2, SCPEP1, IFITM2, CPM, EIF4E2, UBE2L6, ICAM2, PSMC2, MT1E, DDIT4, DEPTOR,
LYN, TMBIM1, CDH1, TMEM140, ZBTB7A, OAS3, DDX21, ARHGEF2, BST2, LY6E, SLC2A6, TM4SF4, WDR26, OFD1, CDK17, FNDC3B, CARD10, IGF1R, CTSK, MT1G, ACSL3, ARL4C, SLC3A2, LPIN1, VPREB1,
QPRT, CXCL5, PLXND1, FCGBP, PICALM, JAK1, EIF2S3, RTN4, CLIP2, MAMLD1, HAUS3, CCN2, HK2, DSG2, HTR2B, TSLIG3A, PLXNA1, ATP8B1, HSPA2, KIF13B, RELB, DNAJB1, PYCARD, PRKCI, TGFA

Decreased expression (249):
RPS4Y1, EIF1AY, KDM5D, DLK1, ANOS1, SCGB1A1, HERPUD1, HOPX, CSTA, RHOB, BEX1, CHKB, ENO2, SPON1, PBX1, NT5DC2, AGT, KIF20A, ARID4A, S100A12, NRN1, LTF, DPYSL3, TMSB15A, ALDOC,
COPS7A, TRMT5, NR2F1, RHOA, SELENOP, NEBL, NELL2, BIRC5, NTS, FCER1A, LY6D, DDX3Y, TMX1, SUB1, CETN2, OPHN1, HS2ST1, SPARCL1, VSNL1, RGCC, MNDA, GPM6A, DNAJA3, CST3, DHRS3,
B3GNT1, SFTPB, SFTPA2, RPS5, KLHDC2, SFTPC, SFTPD, NUCKS1, WNT5A, SRSF1, CCNA2, CH25H, NHERF1, MAP7, PGC, HBB, WFDC2, NREP, CDCA4, TIA1, KCNK3, SPC25, SPRR2B, POLE2, PHB2,
ELP1, HLA-DPA1, RMND1, TSPAN6, ELANE, MSX1, NUDT21, ZSCAN31, FTO, NQO2, MLEC, RNF130, FASN, IFT57, SNAP25, EPAS1, YEATS4, RNASE6, UNC13B, BCL11A, KIF1B, CARHSP1, LYZ, SHTN1, HAUS4,
SLC35A5, CDCA3, MRPS27, CXADR, LMO3, SLC15A2, HDAC6, SPINK5, CIAO3, GDI2, HACD3, FXYD6, GSTA4, CNOT8, PTPRZ1, SYBU, ALDH3A2, RETREG1, CDC42EP4, RAD51AP1, DCTN4, SAXO6, MTARC2, SERPINB3, VBP1,
PAX6, CAND1, SORD, CD2, TAF9B, P4HB, GCA, PER3, APEX1, CYP2B6, RNASEH2A, IFT52, NCAPD2, FZD5, SIRT3, SIAH2, ID4, SLC25A11, GTPBP8, NDFIP1, SMARCA1, CYP26A1, CIT, NMU, SET,
ARHGEF4, CEP43, PLPP3, IMPA2, RNASE2, PLP2, MS4A3, AUTS2, RPA2, JPT2, FABP6, SLC6A8, CADPS2, SPARC, SEPHS1, TMEM45A, IRF8, CD164, COMMD10, CALML3, ADO, CPE, PTCH1, SRP9, HP,
SNX10, AMD1, PRKAG1, PRDX2, NEFH, SRSF6, S100A9, SNX5, CCKBR, ASCL1, VANGL1, ELAVL1, ANP32A, CD302, DTWD1, DIO2, DEAF1, CA9, KLHL23, SPRR1A, RBM3, GEMIN2, ASF1B, CDH3, NDUFS4,
BAALC, TXNL4B, FBXO11, PTH2R, GANAB, KIF5C, RALB, RCN2, EGR2, ROGDI, SERBP1, PRTN3, TFAP2C, CANX, ABHD10, FABP7, PCLO, PUF60, RFC5, PIP4K2B, ZMYND11, CLCA2, HSD11B1, LTA4H, USP9Y,
OGFOD3, MPDU1, RPA3, SDHAF3, GADD45G, CAPZB, EXTL2, CD99, SERPINB4, A2M, SLC1A3, RERE, FGFR3, HMGN2, TCTN2, PKIG, CDC42, GPC3, CST7, BCLAF1, OTULINL, DRC9, HADHA, ENPP2

Set: DDI2
DNA-damage inducible 1 homolog 2 (S. cerevisiae).  (NCBI Entrez Gene Database, 84301)
Link: https://ncbi.nlm.nih.gov/gene/84301
